# BRD-A18328003_GDC-0980_MDAMB231_24_h_0.12_um

Organism: Homo sapiens
Source: Harmonizome dataset LINCS L1000 CMAP Signatures of Differentially Expressed Genes for Small Molecules
Set type: small molecule perturbation
Association: gene-small molecule associations by differential expression of gene following small molecule perturbation
Measurement: gene expression by L1000 assay

Increased expression (20):
GPRC5B UGT2B28 FABP4 TNS3 ETV1 EFEMP1 TGM2 ST6GAL1 CP WIF1 CHRDL1 GSTP1 TCF4 VNN1 CD200 TFPI 1060P11.3 ID4 CLDN10 SLC38A2

Decreased expression (10):
AURKB, CADM1, CAMK2N1, DDIT4, ENOPH1, NAT1, ODC1, PBK, PRPF4, ZNF331
